Modules of co-essential genes from genome-wide CRISPR screens of cancer cell lines (Wainberg and others, 2021)
Organism: Homo sapiens

Module 1200: BEND5, CLCN6, FAIM, GRP, KRTAP12-2, KRTAP3-1, MBOAT7, NR4A3, OR6C70, PBX1, PIK3C2G, SLC34A1, SNX11, TMEM52B
Module 1201 (enriched for keratin filament): ACER3, ARHGEF17, ARRB1, B3GNT6, CAPN5, CCDC89, CHRDL2, COA4, DHCR7, DNAJB13, FCHSD2, FOLR1, FOLR2, GDPD4, IL18BP, KCTD21, KRTAP5-1, KRTAP5-10, KRTAP5-3, KRTAP5-9, LRRC32, MYO7A, NADSYN1, NEU3, OMP, P2RY2, P2RY6, P4HA3, PAAF1, PHOX2A, PLEKHB1, RELT, RNF169, STARD10, TENM4, THRSP, TPBGL, TSKU, UCP3, WNT11, XRRA1
Module 1202: ACER3, ARHGEF17, ARRB1, B3GNT6, CAPN5, CCDC89, CHRDL2, COA4, CREBZF, DHCR7, DNAJB13, FCHSD2, FOLR1, FOLR2, GDPD4, IL18BP, KCTD21, KRTAP5-7, KRTAP5-9, LRRC32, MAP6, MOGAT2, MYO7A, NADSYN1, NEU3, OMP, P2RY2, P2RY6, P4HA3, PAAF1, PGM2L1, PHOX2A, PLEKHB1, RELT, RNF169, STARD10, TENM4, THRSP, TPBGL, TSKU, UCP3, WNT11, XRRA1
Module 1203: C5orf60, KRTAP5-8, PLEKHB2, PLGLB2, RABL2A
Module 1204 (enriched for receptor antagonist activity): AGAP4, GOLGA8O, KRTAP9-2, MTRNR2L2, MTRNR2L9, NPIPB6, RPL4, TBC1D3, UPP2, USP17L28
Module 1205: CTDP1, EHBP1, ENDOD1, GPR180, KRTAP9-4, LSM6, NUF2, RAP2A
Module 1206 (enriched for response to axon injury): GIP, KRTAP9-7, LAMA2, OR10G7, RPL22L1
Module 1207 (enriched for negative regulation of gene expression, epigenetic): BAHD1, BMI1, DOT1L, EED, EZH2, JADE2, KDM2B, KMT2A, L3MBTL3, MEN1, MLLT10, MTF2, PCGF1, PSIP1, RING1, SFMBT1, SMCHD1, SUZ12, ZNF800
Module 1208: BTBD11, CSGALNACT1, FAM174A, LACTB, MOCS2, NR2F1, PTRH1, SLCO6A1
Module 1209: ADPRHL1, ANKRD10, ATP11AUN, CARKD, CLN5, DOCK9, LAMC1, LECT1, METTL21C, OXGR1, RGPD4, SHISA2
Module 1210 (enriched for positive regulation of axon extension): KDELR3, KPNA5, LAMP1, MSRB3, PAK1, TMEM128
Module 1211 (enriched for ribosome binding): CAMLG, CCNH, DDX41, DDX46, GEMIN5, GNB2L1, IK, LARS, LSM11, MED7, NHP2, PHAX, PTTG1, RBM22, RPS14, SLU7, SPDL1, SRP19, TAF7, THOC3, TTC1, ZMAT2
Module 1212: KIAA1549, LAYN, NOXO1, NPW, OR51L1, RNF151
Module 1213 (enriched for axon terminus): CHPT1, CHRM3, FAM213A, LBX1, MAP3K6, PLAG1, SLC17A8
Module 1214: CELF3, CHD9, IVL, LCA5, LRFN5, RESP18
Module 1215: ABCC1, CLDN20, EVX2, LCE1D, NEB, SLA, SLC23A3, TET3
Module 1216 (enriched for response to zinc ion): ABHD1, AGBL5, ALK, ATRAID, C2orf16, C2orf70, CCDC121, DPYSL5, DQX1, DTNB, EMILIN1, FNDC4, GAREML, GCKR, HS1BP3, IFT172, ITGB1BP1, ITSN2, KHK, KRTCAP3, LBH, LCLAT1, PLB1, RBKS, RHOB, SLC30A3, SPDYA, TLX2, TP53I3, TRIM54, ZNF512
Module 1217: IGIP, LCN9, MPHOSPH10, PCDHGA5, POLR3G, S100A7, TC2N, ZNF212
Module 1218 (enriched for intra-Golgi vesicle-mediated transport): ASNA1, COG1, COG2, COG3, COG4, COG5, COG6, COG7, COG8, GET4, PTAR1, RAB18, RAB1A, RAB1B, SCFD1, SEC23IP, SLC10A7, TM9SF3, TRAPPC1, TRAPPC11, TRAPPC12, TRAPPC13, TRAPPC2L, TRAPPC4, TRIP11, TSSC1, UNC50, VPS51, VPS52, VPS53, VPS54
Module 1219 (enriched for T cell differentiation): BCL11B, CD3G, EXOC1, GK2, LEF1, SEC23A, ZAP70
Module 1220: ACKR2, ARHGAP5, ARMS2, CD4, LEFTY2, PI16
Module 1221 (enriched for DNA-dependent DNA replication): CD3EAP, CHMP2A, CLASRP, ERCC2, GRWD1, LENG1, LENG8, NUP62, PAF1, PNKP, POLD1, PRPF31, RBM42, RPS19, RPS5, RUVBL2, SAE1, SNRNP70, SYMPK, TSEN34
Module 1222 (enriched for Rac protein signal transduction): CAV2, GFRA2, HACE1, LEPR, ST6GALNAC5, USH2A
Module 1223: AK5, ANKRD13C, ATG4C, BSND, C1orf123, C1orf141, C1orf185, C1orf52, COL24A1, CRYZ, CTBS, CTH, CYR61, DAB1, DIRAS3, DNAJC6, FAM69A, FPGT, GBP5, GPX7, HOOK1, IFI44, IFI44L, INSL5, ITGB3BP, LEPROT, LRRC7, MIER1, MSH4, NEGR1, PCSK9, PDE4B, PTGER3, RAB3B, RPE65, SAMD13, SLC1A7, ST6GALNAC3, TSPAN1, TTLL7, TYW3, USP33, ZNF326
Module 1224 (enriched for inorganic anion transport): ATG2A, B3GNT1, BBS1, BSCL2, C11orf84, CCDC88B, CD248, CDC42BPG, CHRM1, CNIH2, DAGLA, DNAJC4, FERMT3, FKBP2, FLRT1, GPHA2, HRASLS5, KCNK4, KCNK7, LGALS12, MACROD1, MAP3K11, MAP4K2, METTL12, MS4A15, NAALADL1, NRXN2, NUDT22, PPP2R5B, PRDX5, PYGM, RARRES3, RASGRP2, RCOR2, SAC3D1, SCGB1D1, SCGB2A1, SIPA1, SLC22A11, SLC22A25, SLC22A6, SLC22A8, SLC22A9, SLC25A45, SNX15, SPDYC, SYT7, TM7SF2, TMEM179B, TRPT1, VEGFB, ZFPL1
Module 1225 (enriched for positive regulation of JAK-STAT cascade): CSH2, LGALS8, OR10A7, OR14J1, PID1
Module 1226 (enriched for negative regulation of axon extension involved in axon guidance): LGALS9C, SEMA3F, SIRT3, TAC3, XRCC6BP1, ZNF680
Module 1227 (enriched for axoneme): FAM26E, INPP5E, LGALSL, NPTX1, SPAG16, TIGD5, ZNF83
Module 1228: ALDH1A1, AMBP, BAAT, BSPRY, C9orf43, DFNB31, FSD1L, GALNT12, HSDL2, KIAA0368, KIF12, LHX2, MAMDC2, MSANTD3, OR1N2, PALM2, PTBP3, RABEPK, SNX30, SVEP1, TLR4, TMEM38B, TMOD1, TNFSF8, TRPM3, TXNDC8, ZBTB6, ZNF782
Module 1229 (enriched for type I interferon signaling pathway): ACACB, ACADS, ALDH1L2, ANO4, CCDC38, CCDC63, CUX2, DEPDC4, FAM109A, FAM71C, HVCN1, LHX5, LTA4H, MPHOSPH9, NOS1, OAS1, OAS2, OASL, PITPNM2, RFX4, RITA1, RPH3A, SH2B3, SPIC, TBX5, TCTN1, TMEM116, TMEM119, TMEM233, UBE3B, ZNF664
Module 1230 (enriched for regulation of G-protein coupled receptor protein signaling pathway): ACBD6, APOA2, ATP1B1, BRINP3, C1orf105, CRB1, DCAF6, DNM3, FAM163A, FCRLB, FMO2, FMO3, GPA33, GPR25, GPR52, ITLN2, KIAA1614, LHX9, METTL18, MYOC, PVRL4, RGS18, RGS2, RGS21, RGS4, SELL, SELP, SLC19A2, SLC9C2, SWT1, TMCO1, TNFSF4, TOR3A, XCL1
Module 1231 (enriched for interstrand cross-link repair): BRIP1, C17orf70, C19orf40, ERCC1, ERCC4, FANCA, FANCC, FANCD2, FANCE, FANCF, FANCG, FANCI, FANCL, FANCM, KIAA1524, LIG1, MCM8, MCM9, RAD51B, RAD51C, RAD51D, RFWD3, RNASEH2A, RNASEH2B, RNASEH2C, SLX4, STRA13, UBE2T, USP1, WDR48, XRCC1, XRCC2, XRCC3
Module 1232 (enriched for condensed chromosome): CARS2, CCNO, FBXO8, LIG4, TGDS, XRCC4
Module 1233 (enriched for cell-cell junction): EPS15, FUT4, KRT4, LIMD1, METTL7A, NFATC2, PRKCD
Module 1234: BARX1, C20orf166, LIME1, STAC, UNCX, VAX1, ZNF485
Module 1235: COL16A1, HLA-DQA2, ITPR2, LCN12, LIN7A, PPP1R26, PROM1
Module 1236: BOK, CDON, GPD2, HYLS1, LIN9, MMADHC, TRIM45
Module 1237: C1orf177, C1orf56, KL, LIPC, RPRD1A, SNTG1, TNKS2
Module 1238 (enriched for DNA-dependent DNA replication): DHX37, DNMBP, LLPH, MEI4, RCC1, RFC2, RFC5
Module 1239: ACTL8, CALCRL, FAM24A, HIBCH, LMAN2, SP5
